Gene set: CSNK1E
Organism: Homo sapiens
Source: Harmonizome dataset LINCS L1000 CMAP CRISPR Knockout Consensus Signatures
Set type: gene perturbation
Association: gene-gene associations by differential expression of gene A following perturbation of gene B
Measurement: gene expression by L1000 assay
casein kinase 1, epsilon. The protein encoded by this gene is a serine/threonine protein kinase and a member of the casein kinase I protein family, whose members have been implicated in the control of cytoplasmic and nuclear processes, including DNA replication and repair. The encoded protein is found in the cytoplasm as a monomer and can phosphorylate a variety of proteins, including itself. This protein has been shown to phosphorylate period, a circadian rhythm protein. Two transcript variants encoding the same protein have been found for this gene. [provided by RefSeq, Feb 2014] (NCBI Entrez Gene Database, 1454)
Link: https://ncbi.nlm.nih.gov/gene/1454

Increased expression (248):
H2BC12, H2AC6, H1-2, LTF, H2BC5, ANXA3, H2BC9, MAP7, LGALS13, FABP4, CA2, VTCN1, PRKAR2B, TMT1A, GSTA1, TIMM22, PLK2, SLC2A5, DNAJC6, DNAJA3, PHACTR2, TFPI, SLC31A2, RGCC, KLK10,
KLK11, FOLR1, AMDHD2, HACD3, TPD52, SLC4A4, MALL, TFRC, CILP, FNDC3B, HSPB1, GLRX2, RAB29, MLLT11, COL4A5, FABP7, RIT1, IL7R, ELOVL5, SMYD2, ARHGAP29, SELENOT, ZBTB18, PLAAT4, GLIPR1,
HMGN3, IL6ST, MTCL1, MBOAT7, ADAM9, FTH1, RBM47, MGAM, FYB1, SAT1, GSTM3, SLC38A2, TRIM16, REG1A, S100A4, CLIC3, LY96, VGLL1, PEG10, E2F2, EIF5A, KRT19, GNG12, PCLAF, H2AC8,
LEPROT, CFB, ABHD3, TNFAIP8, MLLT3, TFEC, PLA2G2A, VAMP8, EIF4G1, VCAM1, ANXA1, TM4SF1, SNX3, CD164, SLC7A8, CNN3, FOXF2, PKP2, ATP6V1C1, FLOT1, EGLN1, FAM162A, CTNNAL1, BAG2, JCHAIN,
DLK1, EMP3, PALLD, NIBAN1, RAB32, ATG5, HHEX, MAGEA3, PPBP, WTAP, TMEM70, PEG3, CEACAM8, SSX2IP, SHTN1, CD163, MIR22HG, CTSZ, TMED5, PLOD2, KRT23, GCLM, PDZK1, ALDH1A1, SOCS1,
KCNK3, ETFA, PIK3CB, GADD45A, C3, GAPDH, PDCD10, SPP1, CXCL8, ACYP2, EMC3, DSC2, CXCL1, SH3BGRL, BEX3, TACSTD2, NCK1, REEP5, PPIF, ME1, SSX1, PTP4A1, COMMD8, PPM1A, NHERF1,
LXN, PGCKA1, GUCY2C, GALNT1, RCAN1, UGT2B28, CALD1, CXCL10, AIF1, VAV3, NAT1, LYN, TREM2, SERPINA3, IGFBP2, IL18, CXCL2, ANPEP, NINJ2, MED21, TCEAL9, CYP1A1, HTRA1, ACSL3, PSMA4,
EHF, ARF3, CCT5, COMMD10, NOP10, TGFB1, GPR65, CHKA, TMEM14A, PGC, SOX9, VAPA, SLC1A3, MRPL13, GPX3, EFR3A, GALNT7, ATF3, PCSK1, APOA1, DXO, BLVRB, PLAU, KRT18, KLK5,
SLC5A6, VIM, CCDC92, TMEM158, OPN3, C11orf21, KRAS, SERPINB2, DHCR24, DLG1, CD99, CAPZA2, ELL2, CD59, HECA, SLC16A1, BPI, GABRP, CASP2, PLEKHF2, LRRC8D, HOXB6, NEU1, AUH, IDH3A,
PRDX3, GTF2B, CAVIN2, C1S, MAT2B, OGFRL1, NPY1R, NRAS, CYBRD1, ATP6V0E1, UCP2, GBP1, PITX3, UPK1B, GAL, CDC50A, TMOD3, MPO, ABCC2, CLU, PDK4, GTF2H1, MRPL35

Decreased expression (249):
CSNK1E, TMSB15A, CXCL12, EGR3, ID1, COL6A3, MCM5, NPIPB3, HPGD, POSTN, COG7, EIF3D, AQP1, CCNF, EGR2, CEACAM5, CYFIP2, CEMIP, TST, ID4, SLC27A3, CD200, MCAM, EXT1, THBS2,
EDNRA, HAL, ACTA2, MICAL1, PXDN, TMC5, XRCC6, MGLL, C14orf132, H1-0, ADIRF, ADO, MN1, MAGI2, NDRG1, CD93, POLDIP3, DIAPH2, LAMC2, TOX3, GARS1, NR4A2, FAR2, ITM2A, AHNAK2,
RBPJ, PPP1R3C, GPSM2, TNC, ADAMTS5, MX1, ACO2, PACSIN2, IFT27, MPST, EIF3L, COL14A1, DEFB1, ACTG2, KCNN4, NDUFA6, ARHGAP32, GTPBP1, TSPO, FMO2, SEMA5A, TUG1, LAPTM4B, HMGB3, UBR7,
TWIST1, NEBL, FERMT1, HSP90B2P, TMEM184B, SYT17, BAMBI, PCDH9, PIN1, CD248, IGF1, CBY1, NID1, ELF3, TMEM47, LAMA4, ADGRF5, ARFGAP3, LEFTY1, PDZRN3, CHRDL1, PCOLCE, PLXNB2, LAMP5, ATP9A,
RUFY2, U2AF1, ATP8B1, BAX, CDC25B, HLA-DQA1, PLEKHA5, NETO2, JMJD1C, LSM5, FBXW7, MEF2C, RRM1, CARD10, TPST2, TBL1X, SSPN, CELF2, KLF10, CLEC11A, TUBB2B, GPR153, GINS2, SORBS1, PMEPA1,
LDB2, IFI44L, FBP1, TRIM2, MT1E, ZEB2, SLC6A14, PDGFRB, TUBB6, OLFML3, NDNF, SLC25A6, C2CD5, XPO7, SCNN1A, ABCG1, VPS72, COL15A1, MPHOSPH8, IDH2, FEZ1, CDCA4, POU2F1, GNG4, LSM7,
NR4A1, SNU13, FZD10, COBL, ADSL, NASP, IGFBP6, ZNF3, GDF15, ZMYND8, TNFRSF10B, CLDN5, SFTPA2, UBE2C, TOB2, OGDHL, COL6A1, SMARCD2, RPS6KA2, COL4A1, CCNB1IP1, ADGRA2, JOSD1, RTCB, GZMB,
YWHAB, MIS18A, SMARCB1, ST13, ATP8A1, VCAN, KIF3B, ANO1, BIN1, XBP1, NUDT11, DCHS1, AKAP1, AMIGO2, ADGRG2, PAMR1, EPRS1, KDELR3, PTN, UQCR10, NANOG, CTBP2, INA, RRP7A, G0S2,
BCR, COPA, GTF2H3, EMX2, SMTN, SRSF6, TSPAN3, SDC1, PER2, PLCB1, ECM1, SLC2A10, NFATC3, PER3, TRAF4, KLF6, BSPRY, MMP12, THOC5, ADCY1, MTHFD1, MLPH, GSTT1, DNMT3A, FGFR1,
RAB25, CTDSPL, PFKL, SRC, ATIC, SALL2, IMPDH2, DCAF16, CYB5R3, SAMM50, MX2, BPHL, LIF, MED14, EEF1A2, PYGB, CRYM, GPM6B, UBE2G2, GSTA4, RALGDS, GRB7, VEGFA, YLPM1
